P2RX4 knockdown 96h HA1E
Homo sapiens, Enrichr library L1000 Kinase and GPCR Perturbations

Set type: genes differentially expressed after knockdown, knockout, mutation or overexpression of the named gene
Resource: https://clue.io/

Up-regulated or higher (300):
ACVR1B, ACVR2A, ADAM30, AGBL3, ALDH1L1, APOA1, ARFIP1, ARHGAP6, ARHGEF15, ASCL3, ASF1A, ASIC2, ATG10, ATP6V0D1, ATP6V1F, AVPR1A, B4GALT7, BARX2, C11orf58, C2CD3, CA5BP1, CACNA1G, CACNA1S, CACNA2D1, CANX,
CAPN10, CARF, CASP1, CASR, CATSPERG, CCDC33, CCKAR, CCNE2, CD101, CD300A, CD52, CD68, CDC40, CDH16, CDH3, CDH8, CEBPB, CEBPD, CELA2A, CERS6, CETN1, CFAP46, CHRND, CLDN14, CLN6,
CMKLR2, CNOT4, CPLANE1, CRACDL, CRELD1, CT55, CTSZ, CYP2A7P1, DDO, DDX25, DDX31, DGCR6L, DGKI, DLGAP4, DOCK6, DOP1A, DPP3, DUSP9, DYRK1B, EDEM3, EIF3M, ELL, EMX1, ESR2, ESRRA,
FADS3, FAM149B1, FAM204A, FAM76A, FANCI, FBXO4, FCGR1A, FDXR, FERRY3, FGF16, FNDC3A, FOXH1, FOXI1, FOXJ1, FSCN2, FTH1P5, GAD2, GBX1, GCM1, GEMIN7, GFM1, GGA2, GHSR, GK2, GLUD2,
GOLGA5, GPR3, GPR68, GPX5, H3-4, H4C7, HCG4, HES2, HMGXB3, HPS6, HRH2, HRH4, HTR7, HYDIN, IFI30, IFNA17, IFNA2, IFNB1, IKBKB, IL13RA1, IL1A, INE1, INSL6, INTS3, JAG2,
KATNIP, KCMF1, KCNA10, KCNJ4, KCNK13, KIF3B, KLHL21, KNL1, KRT19P2, KRT3, KRTAP2-4, LCN1, LEP, LINC01558, LMAN1, LMAN2, LOC100130741, LOC100131510, LOC441204, LTA, MAP3K20, MAPK4, MBNL2, MDM2, ME3,
METTL9, MGC2889, MIA2, MMP15, MMP24, MRM3, MRPL41, MSH4, MTUS2, MYBPC2, MYD88, MYH13, MYO15A, N4BP1, NBR2, NEUROD6, NEUROG3, NFKB2, NIPBL, NME1, NOX3, NR6A1, NSUN7, NUP155, NYX,
OBP2A, OPN1SW, OPRD1, OR10H3, OR1D2, OR7E19P, OSBP, PAPOLB, PAX4, PCDHA2, PDE7B, PDHA2, PDPK1, PHKG1, PLA2R1, PLAAT4, PMFBP1, POLG, POM121, POU4F3, PPBPP2, PPFIA2, PPIAL4A, PRB3, PRKN,
PROP1, PSG11, PSMB10, PTPN1, R3HCC1L, RAB17, RAB27A, RAD21L1, RAD54B, RANBP1, RAPGEF1, RASAL2, RBP4, RECQL4, RGS14, RIGI, RIMS2, RNF6, RPGRIP1, RPL8, RPS6, RRP12, RTP4, SARDH, SCAI,
SCPEP1, SH2B3, SH3BP4, SIGLEC8, SLC1A2, SLC1A5, SLC25A30, SLC2A11, SLC2A9, SLC6A1, SLC7A2, SLC7A4, SMAD5, SOD2, SP100, SP140L, SPACA1, SPINT3, SPO11, SSX5, ST3GAL2, STAR, STAT5A, SUGP1, SUPT5H,
SYCE1L, SYCP1, SYT13, TAP2, TAPBPL, TAS2R1, TAS2R16, TBX1, TBX10, TDRD1, TEX13A, TF, TFIP11, THAP9, THRB, TLR3, TM4SF5, TMEM143, TMEM74B, TNFSF10, TNNT3, TRADD, TRAF3IP2, TRDN, TRIM17,
TRIM21, TRIM26, TRIP11, TRMT9B, TRMU, TRPC7, TRPV5, TTTY2, TUBA8, TXNL4B, TYMP, UBA6, USP29, XCR1, XPO4, ZFC3H1, ZFTA, ZNF318, ZNF391, ZNF395, ZNF41, ZNF480, ZNF701, ZNF778, ZNF787

Down-regulated or lower (300):
DGUOK, MAGED1, CAMTA2, STRADA, DHDDS, USP5, HSPA8, PPT2, AASDHPPT, TRAPPC4, KIR2DL2, IGHG1, SRSF8, ELF2, APPBP2, CDK2AP1, LFNG, GNL3LP1, SMC1A, ABL1, SMIM14, ST3GAL4, CAND2, POLDIP3, SLC67A2,
NTM, POLR1HASP, TMEM222, ADRA2A, CDR2L, GTPBP1, SLC4A1, RAD51D, PIM2, POLR2A, SLC33A1, PNN, NPC1L1, COL4A4, CORO7, EPPIN, BRD3, GSK3B, TBC1D13, SLC9A5, CELSR3, TNP1, VPS4A, IKZF4, TRAK2,
RNF185, TUBG2, ITGA9, EXD3, MNT, MED31, LINC00260, PKN1, KIF5B, EFS, CYP4F2, EEF1AKMT2, CCN1, ARMH3, ZNF747, TIMM10B, NUBPL, KDM4D, PTGIS, MINAR1, LETMD1, CCDC144A, CNTNAP2, SYDE1, CRCP,
SUPT6H, UBE4A, ZMYM3, USP49, USP21, ATG16L1, BBC3, RPN1, TRGV5, ZMAT4, ANKRD13C-DT, OLAH, MAGEF1, RUSF1, SLC5A4, IPO9, SLC11A2, FEZ2, CCNI, ADAM20, PPARG, NUP88, ERGIC3, PMS1, CFL1,
RFTN1, CTSW, NRIP2, REM1, MATK, NCOR2, TCF25, PTTG3P, MTMR4, RDH8, EXTL3, ASB1, SMAP1, PREB, FGF3, CASKIN2, SETD2, RPL12, SH3TC2, HSD17B3, PRCP, CHST10, RHBG, KRR1, PIAS3,
SIRT3, C6orf47, MAPK3, NKIRAS2, ZFAND3, AAK1, NT5M, ACAP1, METTL16, B4GALNT1, RPL30, RPL32, ARHGAP1, TRPM3, C12orf43, PPARD, TARBP2, DCXR, NIPSNAP1, HOXD9, AP4S1, APBB3, CAMKMT, DNM1, SLC25A23,
DUT, KAZN, ADAM19, DOLPP1, NXT1, PDE3A, FIS1, METTL18, MLXIPL, SERPINF2, TPM1, SIVA1, CALD1, LHX5, CEP112, LINC00328, TROAP, PLCG2, NKTR, TM2D1, RPL7A, SMIM7, SPG21, MTCL2, CBLN1,
ABCB11, ADCYAP1R1, DNM2, MAP7D3, RBM10, ICE2, NOX5, JMJD7, RPS13, ARB2A, TTLL12, FXN, LOC399491, ATP2B3, HIVEP1, FHL5, GAS2L1, SUPT7L, PAXIP1, ADAMTSL3, USP19, RBM15B, HDGF, WIPI2, RPS2,
TRPV1, CKAP5, LOC647070, NR2C1, GDAP1L1, ACAT1, CSNK1G3, ELAVL2, IL21R, WDR11, UBE3B, HERC3, DHCR7, PCYT1A, SLC9A7, NRF1, PGAM2, HMGB1, PCNP, MADD, THTPA, ARFIP2, HABP4, CHRNE, SF3B4,
ACTA2, MTNR1B, LCAT, REEP5, RHBDD3, HTR1F, RPL23A, ARHGEF12, DICER1, RPL27, STAG3L1, ACTR1B, SP4, CAPZB, CDYL, POLR3F, PINK1, SH2D4A, APBB1, ZNF142, RNPEPL1, ZNF646, PCDHA5, MAP1A, PSD4,
CUL5, HRAS, LARGE1, GNG10, RPS15A, PSG1, TOP1, RANGAP1, DYRK1A, PMEPA1, THYN1, DVL3, FSTL1, EMID1, CRTAM, TBKBP1, MAP2K5, GLCE, CDK13, RPL13A, AAAS, YJU2, ARMC8, LSS, OGG1,
RALGAPA1, KIR2DL5A, ASNSD1, LINC00312, THY1, AP4E1, ACHE, TEDAR, KDM8, SCLY, MAPRE3, OR1F2P, GNAO1, TRIL, EEF1G, TCF7L1, DHCR24, COL14A1, RSRC1, EFCAB6, KIF5C, RNF2, HS3ST3B1, ASIC1, NFYB
